# Idiopathic fibrosing alveolitis C0085786 human GSE10921 sample 272

Organism: Homo sapiens
Source: Enrichr library Disease Perturbations from GEO
Set type: genes differentially expressed in disease samples or models against controls
Resource: http://www.ncbi.nlm.nih.gov/geo/

Up-regulated or higher (226):
A2M ACTN1 ADAM30 ADH5 ADSL AKAP12 AKR1A1 ALDH18A1 ALDH1A1 ANGPTL2 AP1S2 AP2M1 APP ARID5B ASPN ATP2A2 ATP6V1E1 AVPI1 BACE2 BASP1 BGN C1R C3 CALU CAP1
CASP1 CCN2 CCN5 CD109 CD1C CD63 CDK4 CDKN1A CDYL CEBPD CEMIP CHI3L2 CHN1 CHPT1 CLEC16A CLIP3 CLU CNN2 COL6A1 COL6A2 COL6A3 CORO1B CPXM2 CRYAB CSNK1E
CST3 CTSA CTSD CTSH CUTA CZIB DAAM2 DCN DEPP1 DEPTOR DHCR24 DHRS3 DKK3 DPP7 DPYSL3 DYNC1H1 ECE1 ECI1 EEF1D EEF1G EEF2 EFEMP2 EFS EIF1 EIF2S2
EIF3C EIF3G EIF3L EPDR1 F10 F2R FAP FAT1 FBLN1 FHL2 FILIP1L FLNA FLOT1 FMO3 FOXF1 FRZB FZD7 GABARAP GALC GARS1 GAS6 GEM GLUL GMPR2 GPNMB
GRHPR GSN HACD1 HDLBP HEXB HNRNPC HTR2B IARS1 IGBP1 IGFBP2 IGFBP5 IMPDH2 INHBA IRAG1 IRAK1 ITGB1 JMJD8 KCNK1 LAMA3 LAMA5 LDLR LEPROT LGALS3BP LHFPL2 LIMS2
LMOD1 LRRC32 LTBP1 LTBP2 MAGEH1 MAP1LC3B MCRIP1 MFAP2 MFAP4 MIMS2 MYLK MYOF NDN NID2 NNMT NOP53 NPC2 PABPC1 PALLD PDLIM1 PDLIM4 PGRMC2 PHB2 PIGQ PINK1
PLAAT3 PLAU PLXNC1 POSTN PRNP PRSS12 PTGIS PTTG1IP QARS QSOX1 RAD1 RAMP1 RARRES1 RNF24 RPL3 RPL5 RPL8 RPS13 SARS1 SCG5 SDC3 SEC11A SERINC2 SERPINA3 SERPING1
SH3BP4 SHC1 SLC1A5 SLC25A5 SLC2A10 SLC2A11 SLC38A1 SMAD3 SNX9 SOX4 SOX9 SPATS2L SPOCK1 SPON2 SRPX ST13 STARD3NL SULF1 SULF2 SYNPO2 TAGLN TBX3 THBS2 TMED3 TMEM98
TMX2 TNFAIP8 TNFRSF11B TP53I11 TPD52L1 TPM4 TPST1 TRIB2 TRIP10 TSC22D1 TUFM TXNIP TXNRD1 UBE2E1 VCAN VCL VEGFB WASF3 WFDC1 WNT5B XBP1 YARS1 YIF1A YWHAZ ZFAND5
ZMPSTE24

Down-regulated or lower (374):
PDIA6, ENO1, IDO1, CCT2, PKIG, CNPY2, SAT1, TMEM50A, SNRPD2, LMO4, IER2, ATP5MF, ADARB1, WTAP, SSR4, XPR1, DNAJC25-GNG10, ARHGEF16, FEZ2, UQCRH, SUMO3, ANXA1, IGFBP3, DYNLL1, IFT25,
CCL7, TOMM20, LRRC17, CLEC2B, SNRPD3, CANX, ZFP36L1, PON2, GBP2, CTSL, SERPINE1, SNRPA1, TVP23B, EPB41L3, MCHR2, TUBAL3, LAMC1, CSRP1, BCAS2, TK1, PSMB2, IL1R1, EMP3, GANAB, ACP4,
CAPZB, H2BC5, GNAS, ARL8B, SUMO1, IL6ST, VDAC1, ARMCX1, AKR1B1, ADAM9, HSP90AA1, NME2, ERH, NAA20, COX6A1, UBE2C, NDUFB2, KTN1, MTPN, TNFRSF21, CYP1B1, POLR2G, CEP15, HMGB2, PRAF2,
ARL1, HERC6, RIDA, LY96, CHPF2, MDH1, TNC, STRA13, ADCK2, DPM1, PRDX1, DYNLT1, UCHL3, GSTP1, ENPP2, NBR1, UQCRB, VAMP8, RPS27L, SEC61G, DKK1, OAZ1, PSMA5, NDUFA1, RCN1,
NDUFB1, C9orf78, SUGT1, NDUFB11, SLC39A10, TIMM17A, YBX1, OSTC, BLVRA, CFL2, XPO1, CD36, VEGFC, STAT1, MAP1B, EEF1E1, WDR11, CRYZ, ATP13A3, ABLIM3, EIF3K, TUBB4B, CHCHD2, UBL5, GMFB,
JPT1, H2AZ1, UQCR10, ATP5MG, PSMB8, RBPJ, DMAC1, CITED2, ARHGAP20, S100A13, JCHAIN, TFPI2, ATP1B3, RPS5, TAGLN2, NOP10, RPL39, CDC42, PEG10, GAL, ELOVL5, SDHD, TNFAIP6, IL32, ANAPC11,
RNF181, PHF12, JKAMP, SSB, CD248, ADM, RRAS2, MRPL33, PXK, MOXD1, WDFY1, TMEM263, LAMA4, SERPINH1, SMS, PSMA6, HLA-DMA, COPS2, PGM1, TENM4, MYDGF, FAM8A1, SNRPD1, ARF4, ITGA7,
TBCA, LOXL1, PSMA3, IL13RA2, TAF1D, BZW1, RAB9A, NDUFB5, TNFSF13B, CCL4, NUTF2, TPRKB, NAE1, RANBP1, ICAM1, NIBAN1, THSD4, NPEPPS, COX6B1, TRAPPC2L, DTYMK, ATP5MJ, SNRPB2, SLC40A1, PAIP2,
VBP1, PGAM1, LAP3, CBR1, ZFAND6, NDUFC1, VAMP5, MRPL13, MIPEP, CKS1B, PPA2, COX7A1, NUCB2, CKS2, ACAP3, SCCPDH, PLAAT2, BNIP3, MATR3, HRH1, UBE2L6, MME, MCFD2, PRDX4, PLXDC1,
TUBB6, MRPS21, PSMB7, NFAT5, FUT8, CAT, NME1, ARL6IP4, PSMB9, ENTREP2, SCN7A, IL33, ERO1A, NALF2, PTGR1, PSMC6, FAM120A, CNOT7, REXO2, CXCL9, PPIB, TAF15, TMEM258, MTHFD1L, SEC62,
SCARB2, RPL26L1, LDHA, NDUFS5, DPY30, ATP5PB, ARF1, IFIT3, ATP2B1, MPC2, IFITM1, FGF2, PAICS, KPNA2, SKIC8, VPS4B, ZDHHC17, CAPZA1, IGFN1, SELENOF, HMGN2, PRDX3, NFIB, OSBPL8, IPO5,
GTPBP10, ALDH9A1, DAPK1, H2BC21, NRP1, MAT2B, LAMTOR5, SMPDL3A, LIPA, SBDS, LSM3, ACP1, PGK1, SF3B6, SNCA, PCLAF, ISG15, SDHC, ERGIC2, FJX1, CHMP5, RLIG1, CXCL10, HLA-G, SRSF5,
SRP9, AP3S1, IL6, IFI35, CSRP2, PSME1, ATP6V1B1, SRSF1, ANTXR2, PSMB10, CSTB, ZNF165, CBX3, SGCB, DRD4, ARPC5, MAF, SELENOT, RPL17, RCAN1, IFIT1, CD164, NDUFA8, RAB13, PLIN2,
GLIPR1, ADGRD1, COX16, SDCBP, PSMB3, COX4I1, NMB, SEM1, TAF9, ARL6IP1, MEST, LOXL2, MRPL17, ITGA3, UGP2, ADIPOR1, CCNB1, HMGB1, ATP5ME, PSMA4, UAP1, DUSP5, ALCAM, H2AC6, GUK1,
TMEM70, CSTA, COX17, KDELR3, TMEM158, HLA-DMB, DPYD, PLAAT4, NEAT1, CAMK2N1, XIST, AMPD3, HTATIP2, UQCRQ, FUCA2, SH3KBP1, LAMC2, GALNT12, PHF19, GCSH, SYNPO, DPP4, SERPINB2, TCEAL9

Study: GSE10921
